MDP1
Homo sapiens, Harmonizome dataset CM4AI KOLF21J CRISPRi Gene Perturbation Atlas

magnesium-dependent phosphatase 1.  (NCBI Entrez Gene Database, 145553)

Set type: gene perturbation
Association: gene-gene perturbation associations by differential expression of gene A following perturbation of gene B
Measurement: gene expression by RNA-seq

Increased expression (213):
COL7A1, RRAD, VSTM2A, TKTL1, FFAR4, FETUB, DMRTC1B, SLC30A4, GRIA2, SLC9C2, TOMM20L, UGT1A8, COL20A1, LILRA4, ZNF503, ROBO4, ATP11B, SLC46A2, PGAM4, MAGEA6, DNASE1L2, KCNE2, FABP12, KLLN, HMX1,
AIPL1, EVPL, RAMP1, FGF7, WFDC13, CACNG3, ANGPTL3, CLEC14A, CAPS, C8orf74, TCP11, COPZ2, TMEM121, NPIPA3, RFX6, TREML1, B3GNT6, IL2RA, ANGPTL6, SIX6, LRTM3, EFL1, ST6GALNAC1, TRAPPC3L, OR2T8,
ASB11, FMO4, PROX2, TMEM40, BDKRB1, CAVIN2, SMIM38, STRIT1, KIF1C-AS1, SMIM35, MUCL3, ACP4, ARMH2, TMEM225B, MEIOSIN, CATSPERZ, LY6K, ARMCX5-GPRASP2, SCRT1, C10orf67, ZSWIM2, ESM1, ERVFRD-1, TRIM63, ELAVL4,
FPR3, PLVAP, TPTE, TBX3, HTR3C, OSTN, GPR83, LRRC73, LRRC70, ARMC10, GTSF1, PCK1, NR0B1, MBNL2, AGAP2, RAB5C, RSPH10B, CGB7, SMR3B, ARG2, SULT2A1, CDHR5, KLHL1, SERPINB7, CEBPE,
OR56A4, SLC13A1, SLC6A13, HBE1, RSAD2, AKR1B10, AKR1B15, COX7B2, MUC13, GDPD3, GSTA1, RASL11A, SDS, PHOX2A, ITGB2, FGR, STRAP, PRR35, LRRC19, KLK3, ZNF596, PPP1R14D, GCGR, ISL1, SERPINA2,
MUC15, CCL24, TMEM86A, GRAPL, DCAF8L2, NAT16, CD86, ASAH2, AOC3, GOLGA8O, WDFY4, TRPM8, LIMS3, GOLGA8N, ZMYND10, ALAS2, SLC28A1, LAMB4, LRRC43, KCNJ13, MB, UBAP2L, PCDHGB2, TSACC, LRRC24,
CARNS1, TBC1D2B, SP100, ACTR10, HIF3A, DNAAF8, ZSCAN22, CCNB3, MYD88, UBALD2, CHRNA4, WDR81, SLC52A2, LANCL1, MTAP, WDR44, RRP1, PSMD12, MECP2, SHC4, MTMR3, SLC38A8, LY6G5C, PRSS21, ZNF704,
TIPE3, RIF1, ACKR3, LYPD5, EXT1, NPIPB2, ELMO1, ALPK1, UHRF2, EIF4A2, U2SURP, L3MBTL2, MXD4, MSRB2, RHOBTB3, IL1RAPL1, DBNDD2, SSX2IP, CNTN1, SCN7A, TMEM161A, ZFC3H1, THEM4, ESYT1, ZDHHC21,
KCMF1, TCF7L2, LRRN1, SLC4A4, PGRMC2, PPIG, ADGRV1, ECHDC1, SCAF8, PPP2R3B, RBL1, ANKRD24, HPSE

Decreased expression (115):
- LCP2 (lymphocyte cytosolic protein 2)
- PYDC1 (pyrin domain containing 1)
- URB2 (URB2 ribosome biogenesis homolog)
- SFTPD (surfactant protein D)
- PMEL (premelanosome protein)
- DPPA3 (developmental pluripotency associated 3)
- HDAC7 (histone deacetylase 7)
- LRRIQ3 (leucine rich repeats and IQ motif containing 3)
- TMEM62 (transmembrane protein 62)
- SLC10A4 (solute carrier family 10 member 4)
- FGF4 (fibroblast growth factor 4)
- LOC124902436 (talanin)
- ALG10B (ALG10 alpha-1,2-glucosyltransferase B)
- SAMD15 (sterile alpha motif domain containing 15)
- PLGLB1 (plasminogen like B1)
- ACADL (acyl-CoA dehydrogenase long chain)
- EXOSC9 (exosome component 9)
- DLK2 (delta like non-canonical Notch ligand 2)
- HNF1B (HNF1 homeobox B)
- CALHM2 (calcium homeostasis modulator family member 2)
- SLC11A1 (solute carrier family 11 member 1)
- MRPS15 (mitochondrial ribosomal protein S15)
- MYOM2 (myomesin 2)
- PSPN (persephin)
- LRRC58 (leucine rich repeat containing 58)
- C8orf48 (chromosome 8 open reading frame 48)
- VEGFD (vascular endothelial growth factor D)
- SERPINB8 (serpin family B member 8)
- C10orf105 (chromosome 10 open reading frame 105)
- SERPINE3 (serpin family E member 3)
- SLC2A7 (solute carrier family 2 member 7)
- VDAC1 (voltage dependent anion channel 1)
- HUS1B (HUS1 checkpoint clamp component B)
- LY86 (lymphocyte antigen 86)
- BRINP3 (BMP/retinoic acid inducible neural specific 3)
- ADAMTS7 (ADAM metallopeptidase with thrombospondin type 1 motif 7)
- SLC39A4 (solute carrier family 39 member 4)
- WNT16 (Wnt family member 16)
- MUC1 (mucin 1, cell surface associated)
- ASPA (aspartoacylase)
- HGD (homogentisate 1,2-dioxygenase)
- TCEA2 (transcription elongation factor A2)
- CCDC159 (coiled-coil domain containing 159)
- ADRA1D (adrenoceptor alpha 1D)
- SON (SON DNA and RNA binding protein)
- UBE2L6 (ubiquitin conjugating enzyme E2 L6)
- ZC3H18 (zinc finger CCCH-type containing 18)
- NCOR1 (nuclear receptor corepressor 1)
- CDKL3 (cyclin dependent kinase like 3)
- TOM1L2 (target of myb1 like 2 membrane trafficking protein)
- IGFBP5 (insulin like growth factor binding protein 5)
- HEBP1 (heme binding protein 1)
- WDR6 (WD repeat domain 6)
- HERC5 (HECT and RLD domain containing E3 ubiquitin protein ligase 5)
- MSL2 (MSL complex subunit 2)
- GPSM1 (G protein signaling modulator 1)
- LOC122539214 (Zinc finger protein LOC122539214)
- SAXO2 (stabilizer of axonemal microtubules 2)
- TRAF4 (TNF receptor associated factor 4)
- PDIA4 (protein disulfide isomerase family A member 4)
- FA2H (fatty acid 2-hydroxylase)
- MDP1 (magnesium dependent phosphatase 1)
- GNMT (glycine N-methyltransferase)
- VOPP1 (VOPP1 WW domain binding protein)
- BORCS8 (BLOC-1 related complex subunit 8)
- IFT56 (intraflagellar transport 56)
- TBC1D22A (TBC1 domain family member 22A)
- ASIC1 (acid sensing ion channel subunit 1)
- IFITM2 (interferon induced transmembrane protein 2)
- NGEF (neuronal guanine nucleotide exchange factor)
- BST1 (bone marrow stromal cell antigen 1)
- TPTE2 (transmembrane phosphoinositide 3-phosphatase and tensin homolog 2)
- ZNF835 (zinc finger protein 835)
- DRP2 (dystrophin related protein 2)
- ATP5MJ (ATP synthase membrane subunit j)
- ABLIM2 (actin binding LIM protein family member 2)
- KLHL15 (kelch like family member 15)
- CYB5R3 (cytochrome b5 reductase 3)
- PCCB (propionyl-CoA carboxylase subunit beta)
- FGFR4 (fibroblast growth factor receptor 4)
- SUFU (SUFU negative regulator of hedgehog signaling)
- MUSTN1 (musculoskeletal, embryonic nuclear protein 1)
- H2AZ1 (H2A.Z variant histone 1)
- ZCCHC18 (zinc finger CCHC-type containing 18)
- IVNS1ABP (influenza virus NS1A binding protein)
- FBXO8 (F-box protein 8)
- SLC9C1 (solute carrier family 9 member C1)
- DNAJC21 (DnaJ heat shock protein family (Hsp40) member C21)
- JUN (Jun proto-oncogene, AP-1 transcription factor subunit)
- SRSF1 (serine and arginine rich splicing factor 1)
- CSGALNACT1 (chondroitin sulfate N-acetylgalactosaminyltransferase 1)
- MAEA (macrophage erythroblast attacher, E3 ubiquitin ligase)
- NCAPG (non-SMC condensin I complex subunit G)
- GSR (glutathione-disulfide reductase)
- SGPL1 (sphingosine-1-phosphate lyase 1)
- ZC3H4 (zinc finger CCCH-type containing 4)
- ZNF506 (zinc finger protein 506)
- TLCD1 (TLC domain containing 1)
- EPRS1 (glutamyl-prolyl-tRNA synthetase 1)
- HLA-A (major histocompatibility complex, class I, A)
- ALDH3B1 (aldehyde dehydrogenase 3 family member B1)
- LCAT (lecithin-cholesterol acyltransferase)
- SLC35B1 (solute carrier family 35 member B1)
- SYNRG (synergin gamma)
- PITPNB (phosphatidylinositol transfer protein beta)
- HINT2 (histidine triad nucleotide binding protein 2)
- CDKN2AIP (CDKN2A interacting protein)
- ST3GAL1 (ST3 beta-galactoside alpha-2,3-sialyltransferase 1)
- INTS11 (integrator complex subunit 11)
- SHISA5 (shisa family member 5)
- ING2 (inhibitor of growth family member 2)
- LRAT (lecithin retinol acyltransferase)
- LRWD1 (leucine rich repeats and WD repeat domain containing 1)
- CCDC81 (coiled-coil domain containing 81)
- GTF2H2 (general transcription factor IIH subunit 2)
